Set: Prestwick-682-4984
Species: Homo sapiens
Database: Harmonizome dataset CMAP Signatures of Differentially Expressed Genes for Small Molecules
Set type: small molecule perturbation
Association: gene-small molecule associations by differential expression of gene following small molecule perturbation
Measurement: gene expression by microarray

Increased expression (98):
- NF2 (NF2, moesin-ezrin-radixin like (MERLIN) tumor suppressor)
- CCDC85C (coiled-coil domain containing 85C)
- MAPK10 (mitogen-activated protein kinase 10)
- SCG2 (secretogranin II)
- SPX (spexin hormone)
- ZNF79 (zinc finger protein 79)
- RUNDC3A (RUN domain containing 3A)
- VIPR1 (vasoactive intestinal peptide receptor 1)
- CABIN1 (calcineurin binding protein 1)
- MAP1A (microtubule associated protein 1A)
- ZNF493 (zinc finger protein 493)
- CD82 (CD82 molecule)
- STRA6 (signaling receptor and transporter of retinol STRA6)
- PLEKHS1 (pleckstrin homology domain containing S1)
- PRSS22 (serine protease 22)
- CDK20 (cyclin dependent kinase 20)
- HPX (hemopexin)
- C1QB (complement C1q B chain)
- VWA5A (von Willebrand factor A domain containing 5A)
- PLAU (plasminogen activator, urokinase)
- FBLN1 (fibulin 1)
- CD70 (CD70 molecule)
- ARHGEF10 (Rho guanine nucleotide exchange factor 10)
- POPDC3 (popeye domain cAMP effector 3)
- PPP5C (protein phosphatase 5 catalytic subunit)
- PRF1 (perforin 1)
- MTCL2 (microtubule crosslinking factor 2)
- ING2 (inhibitor of growth family member 2)
- GABRR2 (gamma-aminobutyric acid type A receptor subunit rho2)
- CAMK1 (calcium/calmodulin dependent protein kinase I)
- H3C7 (H3 clustered histone 7)
- CTC1 (CST telomere replication complex component 1)
- PIGR (polymeric immunoglobulin receptor)
- WIZ (WIZ zinc finger)
- GSN (gelsolin)
- CRMP1 (collapsin response mediator protein 1)
- PCOTH (prostate and testis expressed opposite C1QTNF9B and MIPEP)
- NR2F1 (nuclear receptor subfamily 2 group F member 1)
- TSC22D4 (TSC22 domain family member 4)
- KCNK12 (potassium two pore domain channel subfamily K member 12)
- BMP5 (bone morphogenetic protein 5)
- TNFRSF10C (TNF receptor superfamily member 10c)
- KMT2A (lysine methyltransferase 2A)
- LAT2 (linker for activation of T cells family member 2)
- PRDX2 (peroxiredoxin 2)
- NEUROD1 (neuronal differentiation 1)
- H2AC14 (H2A clustered histone 14)
- PCNX1 (pecanex 1)
- AGAP2 (ArfGAP with GTPase domain, ankyrin repeat and PH domain 2)
- ENO3 (enolase 3)
- VPS37A (VPS37A subunit of ESCRT-I)
- RNASE2 (ribonuclease A family member 2)
- BCAT1 (branched chain amino acid transaminase 1)
- MAST3 (microtubule associated serine/threonine kinase 3)
- MRPS18C (mitochondrial ribosomal protein S18C)
- KIT (KIT proto-oncogene, receptor tyrosine kinase)
- SFXN1 (sideroflexin 1)
- GPR137 (G protein-coupled receptor 137)
- PIGC (phosphatidylinositol glycan anchor biosynthesis class C)
- MARK2 (microtubule affinity regulating kinase 2)
- KLHL22 (kelch like family member 22)
- MAL (mal, T cell differentiation protein (MAL blood group))
- ZNF224 (zinc finger protein 224)
- NDRG2 (NDRG family member 2)
- LYPLA2P1 (LYPLA2 pseudogene 1)
- KCNS1 (potassium voltage-gated channel modifier subfamily S member 1)
- ADISSP (adipose secreted signaling protein)
- SIDT2 (SID1 transmembrane family member 2)
- SRSF7 (serine and arginine rich splicing factor 7)
- DNAJB12 (DnaJ heat shock protein family (Hsp40) member B12)
- CXCR4 (C-X-C motif chemokine receptor 4)
- IRF8 (interferon regulatory factor 8)
- KCNIP1 (potassium voltage-gated channel interacting protein 1)
- KCNMA1 (potassium calcium-activated channel subfamily M alpha 1)
- SLC48A1 (solute carrier family 48 member 1)
- ELK1 (ETS transcription factor ELK1)
- ERAP1 (endoplasmic reticulum aminopeptidase 1)
- PCDHGB5 (protocadherin gamma subfamily B, 5)
- PPIL2 (peptidylprolyl isomerase like 2)
- TBXA2R (thromboxane A2 receptor)
- MAPRE2 (microtubule associated protein RP/EB family member 2)
- KCNH2 (potassium voltage-gated channel subfamily H member 2)
- FSTL3 (follistatin like 3)
- EGFR (epidermal growth factor receptor)
- DGCR2 (DiGeorge syndrome critical region gene 2)
- SMC4 (structural maintenance of chromosomes 4)
- APOLD1 (apolipoprotein L domain containing 1)
- GPER1 (G protein-coupled estrogen receptor 1)
- BORCS6 (BLOC-1 related complex subunit 6)
- S100A7 (S100 calcium binding protein A7)
- MTHFR (methylenetetrahydrofolate reductase)
- DIO2 (iodothyronine deiodinase 2)
- ARVCF (ARVCF delta catenin family member)
- DYNC1LI2 (dynein cytoplasmic 1 light intermediate chain 2)
- GJA4 (gap junction protein alpha 4)
- TPMT (thiopurine S-methyltransferase)
- APAF1 (apoptotic peptidase activating factor 1)
- DSPP (dentin sialophosphoprotein)

Decreased expression (100):
GEMIN8, HCAR3, PDK1, DVL1, AMT, NAGPA, ABHD17B, PPM1E, TRPM4, SLC9A1, ZNF16, GALNT12, CIC, RAB3A, SLC12A8, FOXRED2, ZNF770, CLDN1, RPAP1, GABRB2, GIT1, SYCP2, SLC2A6, ZNF767P, HSPA1L,
ITGA10, IFI6, NEAT1, GATA4, KRT13, SPINK5, RNF125, ARHGEF26, ZNF606, SLC47A1, DNAJC24, IL22, GPATCH2L, SLC38A12, SLC44A1, PPP1R9A, TSGA10, TBX19, ZNF573, WLS, ASPHD1, ROBO3, MMP15, TPCN1, CYP20A1,
LRP5L, FRMD1, HTR1E, DNAJA4, MVP, HOXC13, PREX2, TMEM183A, MICALL2, ACTL8, RGS2, IFI27, SYT17, NPIPB15, CYP26A1, ZNF510, RAB3IL1, CBL, PHLPP1, ALPK1, FAM169A, RNF39, PLCB3, ZNF37BP, MAP3K14,
MRNIP, MACF1, YARS2, CLDN15, TET3, SLC35F5, INSIG2, TCTN1, ZSCAN31, PAIP2B, TAOK1, HOXC10, TESC, DFFB, XYLT2, THBS3, SIX1, RNF31, CEP85, FRK, SLC16A10, MON1B, TARP, PTPN14, DNMT3A
